Organism: Homo sapiens
Source: Enrichr library LINCS L1000 Chem Pert
Set type: genes differentially expressed after treatment with a drug or compound
Resource: https://clue.io/

Up-regulated or higher (49):
ACSF2, ADCY3, ANK1, APEH, APMAP, ART1, ASPN, BIRC2, BTF3P11, C2orf72, CACTIN, CALM1, CAPN10, CCKAR, CD47, CDC14B, CHRNG, CRBN, CREB1, CRYZ, DENR, DPT, EI24, EYA2, FAM182B,
FAM234B, FBXO7, FOSL2, GPR65, GREM2, GTF2H3, HLA-DRA, HNRNPD, HTR5A, IL16, KCNK15, KCNK5, KIAA0753, KIF2C, MAPRE3, MISP, MYC, NPRL3, NR0B1, NR0B2, RAP1GAP, TIPARP, TMEM230, ZNF365

Down-regulated or lower (42):
ATXN2L, CDK10, RFPL2, FKBP4, ZNF862, SPEN, ZNF148, NPHS2, MELK, ECEL1, RPL18, EED, COBLL1, RNASEH2A, PLXDC1, SESN1, SLC22A1, TIMM9, TPI1, KDM3A, PLXNA1, ALDH3B1, IL6ST, HADHA, CYLC1,
SIKE1, NALF2, MYO1F, ZNF10, IPO13, SSTR3, DSG2, XBP1, NPHS1, SLC3A2, AURKA, DRC4, MBNL1, TNIP1, IFT81, BAZ2A, BATF

Gene set: CPC018 A549 6H-molsidomine-10.0
